# GSE214596,GSE214598 1 V 3 ROSIGLITAZONE MOUSE

Organism: Mus musculus
Source: Enrichr library RummaGEO DrugPerturbations 2025
Set type: genes differentially expressed after treatment with a drug or compound
Resource: https://rummageo.com/

Up-regulated or higher (753):
Pygl, Medag, Pmp22, Lpar6, Slc22a23, St7l, Idh3g, Mfsd8, Brca1, Chpt1, Igfbp4, Bnip3l, Gstz1, Rnf19a, Mgarp, Slc36a2, Plekhf2, Rgs7, Tnfrsf9, Mims1, Slc22a15, Ivd, Prkaa2, Pdgfra, Tmem70,
Gpc1, Fam162a, Cdkn1a, Sod2, Snrk, Mmp13, Acad11, Cluh, Sh3glb1, Sema3c, Rcbtb2, Dnm1, Foxo1, Cpq, Slc4a4, Eppk1, Pex19, Jak3, Retn, D5Ertd579e, Sdha, Ppp1r3b, Sowahc, Msra, Ak4,
Ube2q2, Itpr2, Tppp, Celf2, Dnajb9, Xrcc3, Gpt, Fabp4, Tcim, Tgm2, Slc25a20, Ucp2, Fitm2, Dapk1, Tbkbp1, Pdk2, Nadk2, Stbd1, Acadvl, Atg101, Ankef1, Noct, Plod2, Dolk, Igf1,
Ppargc1a, Aatk, Psma1, Rtn4ip1, Il1rl1, Usp33, Rassf3, Clstn3, Arel1, Marchf5, Lpar4, Cnnm2, Mgst1, Klf10, Cd1d1, Pyroxd2, Tmem45b, Rft1, Nr4a1, Plpp5, Cables1, Lpgat1, Eci1, Mtch2, Pnrc2,
Nudt12, Trmt9b, Vdr, Dhrs7, Pde4b, Trps1, Plxna2, Slc25a36, Smim41, Egln1, Paox, Rnf125, Zc3h6, Rbp4, Ephx2, Slc25a19, Atp2a3, Nfib, Usf3, Lipe, KIAA0408, Alpl, Acadsb, Cyb5b, Kcnma1,
Cst7, Gprc5b, Atp5pb, Triobp, Atl2, Gpr35, Paqr9, Acox1, Gramd1b, Mgst2, Ssc5d, Clmp, Smim10l1, Disp2, Slc9a6, Muc2, Abcd3, Rsbn1, Sctr, Slc16a1, Fsaf1, Bhlhe40, Echdc1, Olr1, Adamts2,
Plau, Ctcfl, Gys2, Hcar2, Kdm7a, B3galt1, Cox8a, Uqcrc2, Kdm4b, Higd1a, Tspan12, Scn7a, Sik1, Pcsk5, Pex13, Ndufa6, Gpam, Scara5, Pck1, Marchf3, Fndc3a, Gprasp3, Tbc1d13, Clybl, Hspa9,
Etfdh, Pcca, Asns, Pon3, Xbp1, Ecm1, Nsun3, Slc25a51, Cycs, Rnf144a, Col12a1, Sack1a, Fabp5, Atf5, Ell2, Cpeb4, Retsat, H6pd, Mmp28, Zfand6, Abhd5, Pald1, Slc37a2, Pnp, Bmper,
Pde3b, Pla2g12a, Lrig2, Tbl1xr1, Eif4b, Tlcd3b, Slc2a1, Nt5c2, Nmnat2, Hdhd2, Adig, Pou6f1, Spon2, Sod3, Siglec1, Kcnb1, Btg1, Lpl, Hibadh, Ubxn2a, Col5a3, Dhrs9, Coasy, Bzw1, Crem,
Stac2, Pdhb, St3gal1, Alkbh5, Glul, Arhgap5, Derl1, S1pr1, Alg11, Cox5b, Fgl1, Tsc22d1, Lnpep, Ppp1r15a, Rnf11, Aldoc, Txlng, Mrap, Tgfbr3, Bscl2, Abhd18, Hacl1, Hgf, Sptlc3, Adam23,
Pla2g2e, Clpx, Hk2, Klf15, Itpk1, Tcaim, Bnip3, Pdk1, Tmem100, Apoc1, Ccdc50, Ddit4, Has2, Enpp1, Enpep, Ucp1, Tbl2, Cd274, Atp5pf, Dcaf11, Gtpbp2, Grsf1, Zyg11b, Acadl, Rb1,
Pfkfb3, Trp53inp2, Pgk1, Lpin1, Bri3bp, Orc3, Hycc1, Ccni, Resf1, Lrp3, Atpaf2, Mmd, Cyp4v3, Dgat2, Spp1, Coro2b, Rnf128, Ptgfr, Nipsnap2, Abcc4, Crat, Mtm1, Immt, Vldlr, Lama4,
Yipf4, Ints6, Reep5, Echs1, Zeb1, Ikbkg, Mid2, Arrdc4, Zfp516, Nudt7, Rps6ka5, Pde7a, Pde7b, pc, Grik2, Emilin2, Zbtb18, Lonp1, Cth, Mpc2, Pgm1, Pnrc1, Cib2, Hipk2, Atp5mk,
Pex11a, Ubqln1, Vegfa, Lamb3, Ctsh, Fgfr1, Sacm1l, Sh2b2, Abca1, Cox7a2, Tmem135, Hacd2, Lipg, Kdm6b, Masp1, Ormdl3, Mob4, Gask1a, Acaa2, Fbln2, Krcc1, Nfkbiz, Dlst, Cyth1, Acvr1c,
Ap3s1, Fam110c, Ackr3, Ffar4, Krt36, Apoc4, Csgalnact1, Hadhb, Zfp91, Sypl1, Narf, Sik2, Kcne4, Trak1, Jarid2, Pde10a, Ppp1r15b, Grpel1, Adhfe1, Idh3b, Fut8, Des, Acat1, Tax1bp1, Uhmk1,
Steap4, Fap, Pde1c, Ech1, Bbln, Atl3, Pank3, Cmbl, Vcan, Ppm1a, Pappa, Lurap1, Agpat2, Mthfd2, Stk38, Ypel5, Rbm47, Cyrib, Uqcrfs1, Alas1, Ksr1, Pdha1, Dcn, Pex3, Nfatc4,
Plekhg4, Edem1, Crlf1, Prlr, Acer2, Rnase4, Ptgr2, Clcn3, Nectin2, Mreg, Larp1b, Ctso, Slc25a1, Atp9a, Ncoa7, Dcun1d3, Ankrd37, Ginm1, Mtx2, Aldh1l2, Isca1, Col3a1, Kdm3a, Snx10, Atp5f1c,
Oplah, P2rx3, Egln3, Etnk1, Brwd3, Ccng2, Pitpnc1, TP63, Mat2a, Adam12, Vamp1, Nrg4, Pigr, Acsf2, G3bp2, Aldh6a1, Prkar2b, Atp5pd, Gpat3, Cdon, Hfe, Ccnl2, Dlat, Acss3, Npas2,
Mmp19, Slc7a11, Lrrn4cl, Slc25a42, Lypla1, Trh, Nfia, Klhl2, Prnp, Aifm2, Klb, Cavin2, Ddhd2, Smtnl2, Aox1, Trib1, Coq6, Zkscan8, Col14a1, Elane, Cmpk1, Prdx3, Rreb1, Abcg1, Aldoa,
Mip, Dbt, Mdfic, Tgfbr1, Raph1, Sh3pxd2a, Lias, Xiap, Ccdc47, Fam217b, Coro6, Cox7a1, Syap1, Col27a1, Lrp1, Ric1, Ghitm, Ndufv2, Saraf, Tst, Net1, Crls1, Bckdhb, Selenop, Tnxb,
Dld, Plin2, Mif, Sema3g, Slc30a9, Tmem167, Hr, Nat8l, Zfand1, Mtus1, Acadm, Dcaf6, Slc25a34, Cox15, Aco2, Spatc1, Ppp1cb, Hycc2, Lrg1, Ppm1k, Mpzl2, Ncoa4, Atp7b, Arrdc3, Mkln1,
Itga6, Phyh, Nos3, Arhgap29, Ddo, Scp2, Dcst2, Gck, Plcb1, Pcsk4, Acp5, Adtrp, Npnt, S100a1, Cd164, Pde4d, Egfl7, Hagh, Lctl, Rora, Tm2d1, Mocs2, Phyhd1, Ndufb5, Tmtc4,
Ppp1r3c, Isoc1, Bcat2, Cep85l, Cidec, Tank, Prkce, Lrp6, Trim66, Ppp2r5a, P4ha2, Fmo1, Dhrs7b, Lin9, Lrrc15, Kbtbd11, Dpyd, Adgrd1, Hipk1, Fsd2, Elovl3, Parm1, Fbn1, Aspg, Rasd1,
Reep6, Cbr1, Chst11, Hemk1, Scarb2, Cdc42bpa, Il1r1, Trib3, Tsku, Galnt2, Idh3a, Tmed5, Bag4, Sema4b, Mmgt1, Pigq, Arl4a, Tob1, Psen2, Gypc, Pfkl, Megf9, Ltbp3, Nr4a2, Agl,
Cyb5a, Gda, Slc25a16, Entpd5, Gpcpd1, Ptgs1, Creld1, B4galt1, Tapt1, Gcnt2, Pnpla8, Sema6d, Hivep1, Mme, Mb, Gpbp1l1, Acsl4, Uqcrq, Osbpl9, Etfa, Cpt2, Tiparp, Cldn1, Rbm39, Secisbp2l, Tpi1,
Dnaja3, Ndufs1, Nbea, Gfpt2, Rmdn1, Opa1, Mpp7, Ermp1, Lmo4, Cela1, Asah2, Cd47, Gpm6b, Plin5, Chrdl1, Jak2, Gbe1, Itm2b, Kcnk3, Marchf6, Gphn, Isca2, Bcl2l13, Dipk2a, Hadha,
Dmxl1, Coq3, Coq9, Insr, Apln, Chchd10, Thbd, Hsd17b12, Dgat1, Mgll, Eprs1, Mmut, Mpc1, Zhx1, Acaa1a, Ppa1, Gapdh, Echdc2, Pgrmc2, Trim67, Ugp2, Ero1a, Prune1, Tet2, Pigp,
Coq8a, Uck1, Rorc, Elmod2, Lipa, Fbxl5, Rars2, Asap2, Mxi1, Tenm4, Lrrc58, Heg1, Ccnl1, Adipor2, Dpep1, Hbp1, Gpr15lg, Slc22a14, Prg4, Cbr4, Bsg, Nrp1, Mmp2, Slc25a33, Cox7b,
Wdr93, Lrrc8d, Dnajb14, Clec14a, Acsl1, Gnao1, Bcl6, Bltp1, Ldha, SERHL2, Notch3, Col15a1, Cfd, Cox6a2, Gnpat, Ak2, Pfkp, Dhdh, E2f2, Etfrf1, Sulf2, Sucla2, Cidea, Enpp3, Dpt,
B3galt2, Pex11g, N4bp2l1, Osmr, Alcam, Ralgapa2, Trarg1, P4ha1, Eif5, Pgam1, Gys1, Tmcc3, Cyb5r1, Rpe, Hmox1, Pde1a, Csf2rb, Prxl2a, Enc1, Cbx4, Proser2, Slc25a22, Apmap, Plod1, Ndufb9,
Pdk4, Decr1

Down-regulated or lower (1429):
Aida, Cers6, Syde1, Ubn1, Gart, Pole, Arhgap10, Arhgap21, Pitrm1, Bahcc1, Lima1, Mettl13, Rps5, Chsy1, Racgap1, Cse1l, Zc2hc1a, G3bp1, Slc30a4, Nucb1, Sik3, Pawr, Nedd9, Rragb, Ahnak, Tubgcp3,
Rps9, Cfl1, Csf1, Ube2z, Atad5, Gcnt4, Tpm4, U2af2, Nap1l1, Pkia, Ugcg, Cdv3, Hsp90aa1, Cbx5, Bcr, Sacs, Tubb2a, Wwc1, Tnrc18, Gnl1, Rassf1, Pcdh19, H1f4, Hnrnpab, Nagpa,
Erf, Polq, Uap1l1, Dpp7, Myo18a, Lix1l, Usp48, Ctif, Rad51ap1, Colec12, Vsig10, Rftn1, Spire2, Galnt17, Parp3, Ckap2, Arhgef17, Cd9, Exo1, Wwp2, Timp3, Rab31, Dgcr2, Dpysl2, Mdn1,
Cubn, Mcm10, Erbb2, Plagl1, Stxbp1, Prdm4, Syne3, Fdft1, Ilf2, Wdfy3, Map3k12, Slc6a8, Acta2, Cdca2, Klf5, Ror2, Mettl27, Cdk5rap2, Pknox2, Trir, Parva, Cand2, Tln1, Il1rn, Rpl41,
Ttll7, Runx2, Rrp9, Faxc, Smc1a, Rassf8, Marcksl1, Stard9, Ptpn9, Abhd17c, Heatr5a, Sfrp2, Prdx5, Vps18, H2ac19, Piezo1, Tagln2, Pip5k1a, Ptpn21, Gjd3, Snx30, Bcat1, Smpd3, Macroh2a1, Fez2,
Dusp3, Akt1, Stmn1, Acap3, Got2, Mcm2, Trim28, Slx4, Rps18, Hat1, Il17rd, Cdc25c, Polr2e, Rps2, Thbs1, Chaf1a, Slco2a1, Slc15a4, Lrfn4, Mrto4, ZNF251, Elovl1, Mgp, Atm, Cers5,
Ptbp1, Rpl4, Neb, Vipr1, Shank2, Aimp2, Ccdc136, Rfwd3, Arhgap28, Cic, Jpt2, Sec24d, Pola1, Asap1, Gpx1, Ybx3, Tuba1a, Trim27, Nsmce2, Wwc2, Coro1c, Litaf, H1f5, Snrpd1, Prep,
Fam171a1, Olfml3, Nt5dc3, Zbtb40, Six4, Inmt, Ipo4, Soat1, Dusp1, Lin54, Selenoh, Ets1, Rad18, Mki67, Gtf2h1, Mtss2, Pwp1, Snrnp40, Tmem119, Farp1, E2f1, Fmn1, Hmgn1, Mylk, Fam20c,
Ywhah, Prmt1, Cct5, Oxct1, Ehd4, Tnpo2, Cnn2, Cit, Klhl29, Ece1, Wdr46, Dzip1l, Rfc5, Sf3a2, Anxa1, Nup107, Lbr, Sh3rf1, Myh9, Mast2, Kif14, Lmnb2, Rps4x, Itgb5, Ptpn23,
Frmd4a, Ssx2ip, Cilk1, Cdca5, Igf1r, Tsr1, Hmga1, Magi3, Idi1, Chst1, Arhgef10, Slc18a1, Pls3, Abce1, Washc5, Arnt2, Acd, Sgsm3, E2f7, Lrp8, Ap2a1, Msmo1, Hspb7, Mrtfa, Nup160,
Nsl1, Dcbld2, Lzts2, Palld, Rcc1, Smtn, Zcchc2, Pclaf, Rasl11a, Fbxo45, Ank, Fem1b, Rin1, Ctps1, Tagln, Cav1, Cenpt, Lyar, Supt16, Hmmr, Fancb, Ccna2, Nnt, Pappa2, Sptan1,
Tmem144, Capg, Cyth3, Flna, Phldb1, Adcy7, Ccn1, Ddx11, Spdl1, Traf7, Nup93, Ssr1, Rplp1, Plk1, Snrnp200, Cherp, Pdlim7, Ulbp1, Itpr3, Mcm7, Gle1, Dzip1, Cited2, Npm3, Nrg1,
Dtna, Ndel1, Gmds, Cul7, Khdrbs1, Map1a, Tspan5, Slc25a30, Zxdc, Prrc2a, Fads2, Ddias, Wdr43, Filip1l, Ankrd1, Cct6a, Knl1, Slc6a6, Plaur, Cplx2, Itga3, Dock1, Ddah1, Ap2m1, Hmgcr,
B3galnt1, Gfod1, Eif6, Hrob, S100a6, Col4a5, Kmt2a, Celf1, Ddb1, Sertad2, Itgav, Neo1, Skp2, Septin5, Gpnmb, Nup98, Hacd4, Fnip2, Nup153, Cacna1c, Slc25a4, Dok1, Tpm1, Cdt1, Zfpm2,
Pitpna, Fblim1, Chpf, Pif1, Ada, Ctsa, Cyb5r3, Lrrfip1, Lig1, Umps, Odc1, Larp1, Actg1, Cxcl12, Ccnb1, Ddx39a, Tmem132a, Fads3, Ahctf1, Dnmt1, Slc25a13, Topbp1, Gpr39, Ccdc22, Hoxc12,
Mcm6, Ccdc6, Phgdh, Spag5, Mib1, Znhit6, Kctd10, Mfap5, Cad, Slc75a1, Mtrr, Scrib, Gnl3, Tpx2, Ctdsp2, Cct3, Fanca, Slc20a1, Adamts14, Sec24b, Ccbe1, Psmd3, Cplane1, Mast3, Zc3h18,
Itprip, Smc4, Aff3, Tead1, Rack1, Tarbp2, Banf1, Scrn1, Cmtm7, Pdcd6ip, Fkbp5, Anln, Dock8, Bcl10, Rab11fip3, Dusp9, Ankrd10, Trim47, Selenof, Lama3, Nek2, Xpo4, Slc38a7, Pdlim2, Styk1,
Usp10, Anapc5, Xylb, Hs6st2, Mbnl3, Smo, Kif11, Rnf187, Nusap1, Actn4, Dhx9, Ppp5c, Klf6, Tns3, Pcdhgc3, Dchs2, Fam180a, Zswim8, Gdf7, Kif18b, Rubcn, Eml1, Plekhg2, Cdk4, Bex3,
Atic, Dact3, Pik3r5, Nol9, Sh3bp1, Aif1l, Tmed8, Nop58, Vash2, Cacnb3, Exosc8, KIF4A, Rbm19, Tex10, Rrm1, Kpnb1, Mllt3, Grn, Erg28, Slc66a2, Src, Rgs16, Tk1, Adgrl1, Pcbp4,
Arhgap27, Tpm3, Cchcr1, Rpl8, Man1a2, Arhgap19, B4galnt1, Cdk1, Sf3a1, Polr1a, Dph2, Specc1, Clstn1, Mmp11, Mtap, Brd4, Itpripl2, Rspo2, Trim3, Gusb, Stxbp5, Anapc1, Ryk, Tyms, Slc29a1,
Tfdp1, Nono, Tgfb1i1, Srebf2, Camk1d, Gna14, Slc20a2, Tbc1d1, Scamp4, Ildr2, Nfkb2, Snrpb, Pcolce2, Large1, Slco2b1, Diaph3, Tceal9, Pabpc1, Psmc2, Dkk2, Fkbp1a, Asxl1, Rab39b, Gtf2f1, Golm1,
Htra2, Sf3b5, Ccnd1, Pi4kb, Nr2f2, Rgmb, Krt19, Atp10a, Ubap2, Mustn1, Nes, Ebna1bp2, Pcnt, Phc2, Iqgap3, Pkmyt1, Eif4ebp2, Iqgap1, Myh10, Dynll1, Smc3, Plekho2, Lpcat1, Hs1bp3, Npdc1,
Ptchd4, Evc2, Smad7, Cenpf, Tinagl1, Tram2, Ska1, Dpp3, Ptrh1, Set, Msn, Cmtm3, Lsm4, Emp2, Ppfibp1, Tmed1, Psmd8, Sntb2, Haus6, Dpp9, Zcchc14, Arsj, Ngef, Eif5a, Aprt,
Ifit2, Ncoa3, Senp1, Mapre1, Gga2, Nuf2, Chaf1b, Phactr1, Il6st, Hnrnpk, Arpc1b, Rrm2, Rnpep, Xrcc1, Fxyd1, Top2a, Casp3, Trp53, Prpf8, Mcrs1, Mllt1, Pum3, Noc2l, Clcn5, Slc25a12,
Prkca, Gstt1, Pgm1, Tlr2, Vars1, Basp1, Nav2, Ppp1r12a, Nab2, Slc7a1, Herc2, Maml2, Sptbn1, Ccdc102a, Hjurp, Ing5, Cdc45, Cnn3, Slc12a4, Sc5d, Wrnip1, Atp1b1, Mical2, Plxna1, Uvrag,
Kif3c, Glmp, Setbp1, Tmem182, Atn1, Ly75, Colgalt1, Haus4, Zc3h12c, H3c1, Agfg1, Ticrr, Avpr1a, Mcl1, Ltbp1, Mcm4, Bdnf, Enoph1, Ddah2, Adgrg6, Prrc2b, Loxl4, Nuak1, Man1c1, Ttll4,
Ckap5, Ints1, Depdc1b, Zdhhc8, Agap1, Hdac7, Ppp2r1a, Troap, Pkp4, Ncs1, Txlna, Shcbp1, Bub1, Foxm1, Armcx2, Dcaf7, Lmna, Plec, Il18rap, Acot7, Tram1, Desi2, Fam168b, Mybbp1a, Smarca4,
Fbxo5, Actr3, Clcn7, Dlg5, Gba1, Hsp90b1, Sart3, Parpbp, Abhd8, Ccnf, Kntc1, Klhl30, Ect2, Smarca5, Axl, Cdca8, Swap70, Flnb, Stx3, Snx5, Twist2, Ep400, Kif18a, Pwp2, Igf2bp3,
Tyro3, Vcam1, Ctdsp1, Ankrd52, Serpine1, Adcyap1r1, Plce1, Zdhhc16, Hcfc1, Emp1, Cct8, Socs5, Foxd1, Kif22, Wdr81, Timp2, Mrps6, Nup62, Dcaf1, Ddx21, Calm3, Mfsd11, Faxdc2, Rbpj, Unc119b,
Nrep, Cnksr3, Rangap1, Ncdn, Rras2, Ranbp3, H1f1, Arhgap18, Dut, Ppm1l, Rnh1, Wdr77, Psmd2, Nolc1, Cct2, Gnb4, Atp1a1, Trim16, Thbs3, Cd63, Plekhh2, Mcm5, Rerg, Rpl7a, Cdc20,
Zbtb47, Anxa3, Khsrp, Kif23, Snrpa1, Lta4h, Tbc1d2b, Ankrd28, Hells, Arhgdia, Wsb2, Rapgef2, Eng, Plxnb2, Rhobtb3, Pop1, Nob1, Akap12, Cip2a, Nop2, B4galt2, Isg20l2, Sdc2, S1pr2, Hexa,
Lox, Tnk2, Dgkh, Plp2, Lpp, Tonsl, Espl1, Dusp5, Tubb6, Mllt6, Tnfaip1, Ppp1r12b, Nup43, Hsph1, Cpd, Them6, Cgas, Plpp2, Ppp1r14b, Nras, Maoa, Pxdc1, Rpl13, Retreg1, Tiam2,
Gata2, Inf2, Ssrp1, Mboat1, Calr, Raly, Vps11, Cdc37, Ankrd50, Cmtm4, Pak3, Gask1b, Epb41l2, Ncln, Anp32b, Stard8, Msto1, Sipa1l3, Suv39h1, Rcn1, Edc4, Gxylt1, Gxylt2, Med14, Ampd2,
Itga5, Nup85, Snd1, Ifi30, Prpf31, Slc35e4, Cryab, Sh2b3, Nmt2, Col1a2, Abtb3, Ppm1g, Clic1, Zwilch, Ywhae, Ptgs2, Tgfbr2, Bicd2, Cap1, Tmpo, Itgb1, Ctnna1, Carm1, Pold1, Adamtsl5,
Eef1a1, Setd7, ZNF280B, Prim1, Nkain1, Hvcn1, Pole2, Mpzl1, Amot, Eef1d, Ctnnb1, Map2k3, Srf, Prps2, Ranbp1, Lmnb1, Runx1t1, Tnfrsf12a, Mical1, Ttyh3, Trim37, Topors, Kif20b, Yap1, Nsd2,
Pfn2, H3c13, Cadm1, Dlx2, Eps8, Ubqln2, Ripor1, Slc5a3, Efnb2, Cacul1, Mad1l1, Obsl1, Mycbp2, Cenpn, Ppil1, Srm, Rbbp7, Mcm3, Mtmr10, Cenpe, Kirrel1, Ddx18, Lrrc8c, Cand1, Pcna,
Hdgf, Il6ra, Traip, Ercc6l, Lpcat4, Ccn4, Itih2, Rere, Omd, Gaa, Zfp521, Prune2, Mprip, Klhl22, Hmgn2, Ipo5, Tspan4, Pcyt1a, Fdps, Nucleolin, Sh3bp4, Nsun2, Rps3, Mertk, Hdac6,
Abcb1b, Dync1h1, Atad2, Dnase2a, Marchf8, Dst, H2az1, Tmem98, Rab3il1, Sec61a1, Prkar2a, Tm4sf1, Chek1, Dock11, Smad1, Syne2, Mybl2, Aatf, Eif3b, Tmem63a, Evc, Mroh1, Nuak2, Smc2, Melk,
Als2, Ezr, Tcf19, Fgfr2, Igfbp7, Abtb2, Apob, Gpsm2, Fscn1, Trio, Actr2, Gtse1, Frmd6, Cd300lb, Rcc2, Steap3, Dhcr24, Urb2, Arhgdib, Ccn3, Dap, Arhgap31, Tsc22d2, Rps27a, Mfhas1,
Bub1b, Myof, Ttll12, Phf19, Cep152, Polr2a, Atp6v0c, Dhfr, Actn1, Rpsa, Pfn1, Ints6l, Phldb2, Igsf9b, Iars1, Sf3b4, Simc1, Cpsf2, H2ac20, Tedc1, Birc5, Sipa1l2, Lgals1, Chtf18, Cep250,
Arhgap22, Snta1, Kif2c, Atxn2l, Parvb, Ext1, Txnrd1, Nrp2, Mex3d, Mvd, Anxa5, Pkd1, Fam120a, E2f8, Adm, Tead2, Pwwp3b, Gcat, Srgap3, Ank2, Map4k5, Otud7b, Hip1, Ybx1, Sf3b2,
Cdan1, Kpna2, Sack1d, Myo10, Csrp1, Cbx6, Pdlim1, Cnot9, Wnt16, Reps1, Srrt, SGO2, Mvk, Tcof1, Nup205, Apbb2, Myo5a, Eif2ak4, Ankrd13a, Dbf4, Rasa4, Ckap2l, Utp20, Peak1, Adrb3,
Zfp622, Ahnak2, Cdca7, Lasp1, Hnrnpul1, Macf1, Smarcc1, Lmo7, Fgd3, Ppan, Wee1, Nptxr, Ndst1, Map3k3, Myadm, Tpm2, Ajuba, Wdr6, Rab3b, Lrrk1, Fam171b, Fmnl3, Lrrc42, Msh6, Stip1,
Pcdh18, Eeig2, Afdn, Sertad1, Eif4g1, Otud1, Chst13, Hspa4l, Phlpp2, Mcu, Twist1, Cdh2, Eef1b2, Bptf, Xrcc5, Chmp4c, Adnp2, Dvl2, Egr1, Tulp3, Rgs3, Micu1, Rad9a, Fkbp4, Snx9,
Cd109, Kifc3, Cttn, Zfp367, FTL, Slc7a5, Fam111a, Klhl21, Smg5, Elovl6, Puf60, Plk4, Pdgfrb, Septin11, Slf2, Pprc1, Vgll3, Myo1e, H2ax, Gpr176, Etv4, Actb, Ndc80, Pdcd11, Ttk,
Kat2a, Mms22l, Dnajc13, Blm, Map4, Dis3, Nbl1, Xpo5, Cpe, Arhgef10l, Osbpl5, Sema3f, Sart1, Ass1, Phka2, Hmga2, Sass6, Fhl2, Rad51, Alms1, Ahcyl2, Pip5k1c, Trip13, Gltp, Lgr6,
Hoxc10, Gemin5, Fat4, Jup, Txn1, Abcf2, Sord, Ankfy1, Itgbl1, Usp24, Myl9, Rplp0, Fat1, Dgkz, Col8a1, Cct7, Mamdc2, Npm1, Bard1, Ahsa1, Fads1, Sema5a, Prpf3, Taf1d, Kif20a,
Tnrc6c, Emp3, Rasa3, Lpar2, Adss2, Cp, Pea15a, Mthfd1, Plcg2, Kars1, St3gal2, Spart, KIAA0930, Rnf157, Cep164, Slc39a6, Rcan2, Prkd3, Rbm15b, Smcr8, Adamts5, Adamts1, Clta, Sqle, Cdc42ep1, Wdr12,
Galnt10, Prrc2c, Ckap4, Gnai3, Ptgfrn, Spry1, Prpf19, Ncaph2, Tacc3, Hivep3, Shmt1, MMP23B, Gamt, Nop56, Clasp2, Mbd3, Naa15, Psmd1, Slc9a5, Arhgap11a, Ldlr, Irf2bpl, Rbbp4, Amdhd2, Tuba1b,
Snx8, Qtrt1, Prim2, Stx2, Ptma, Degs1, Pola2, Tbx15, Rab11fip1, Pcdh7, Lamp1, Ergic1, Dpysl3, Lama5, Foxc2, Dusp7, Rps6ka4, Loxl1, Gns, Ilf3, Otud4, Olfm1, Rpa2, Polr1b, Trim59, Gpr161,
Ncapg, Slc40a1, Myc, Fgl2, Abl2, Rars1, Zc3h4, Gpatch4, Nectin3, Pbx1, Map1b, Nipal1, Strip2, Prag1, Pdp1, Slc9a1, Ap1s1, Brip1, Foxc1, WASHC2C, Xpo6, Ttc28, Aurka, Impdh2, Pdia3,
Uhrf1, Mxra7, Dzip3, Dctd, Mtus2, Xpo1, Ccn2, Rxfp1, Cd44, Ppat, Tnc, Tmem164, Cttnbp2nl, Cyp51, Dohh, Flnc, Mapre2, Sae1, Rnd1, Ncaph, Dstn, Slc25a37, Ercc1, Orc1, Gpr149,
Fzd5, Gli3, Inka1, Fpgs, Aspm, Atp6v0a1, Lamc1, Pacs2, Kif15, Myo9b, Npat, Cacybp, Ahcy, Luzp1, Mdc1, Fhdc1, Tmem74, Fkbp10, Bcar1, Trak2, Prrx1, Shroom4, Eif4b, Zfp827, Alyref,
Taf5l, Stard4, Ca3, Epha2, Cdca4, Fen1, Ptpn11, Myo1d, Ivns1abp, Dtl, Poldip3, Cdc6, Bcl2, H2ac4, Ube2i, Rhoc, Slc4a2, Arid5b, Depdc1a, Srsf2, Hsp90ab1, Nlrc3, Iffo2, Dkc1, Adgra2,
Sh3pxd2b, Timeless, Ank1, Prss23, Oxsr1, Wdr1, Hnrnpa1, Mob3a, Eftud2, Ca8, Mis12, Pcolce, Rpl18, Tbc1d9, Stk10, Ilk, Pelp1, Cep170b, Dlgap5, Pdlim5, Lrrc59, Incenp, Exosc2, Ncapd2, Ppp2r5d,
C1qtnf1, Tubb4a, Vcl, Sulf1, Crim1, Ngf, Megf10, Lifr, Golm2, Gins3, Ccdc80, Patz1, Mecom, Nup155, Pask, Vim, Kank2, Hbegf, Nfix, Atp8b2, Mcc, Lrrc75a, Cuedc2, Zfp142, Samd4,
Svep1, Cped1, Ccdc93, Ints3, Rpa1, Glt8d2, Mfsd1, Zfpm1, Styxl2, Man2a1, Pa2g4, Vasn, Tex15, Foxg1, Map1s, Niban2, Elmo2, Slc38a1, Cenpi, Prc1, Arhgef40, Nceh1, Fzd2, ZNF7, Rnd3,
Aurkb

Study: GSE214596, GSE214598
